Organism: Mus musculus
Source: Enrichr library Drug Perturbations from GEO
Set type: genes differentially expressed after treatment with a drug or compound
Resource: http://www.ncbi.nlm.nih.gov/geo/

Up-regulated or higher (302):
Reg3g, Saa1, Marco, Clec4e, Slc25a34, Sult1d1, Spp1, LOC100503888, Arrdc2, Aurkc, Serpina1a, Mnmip1, Nkd2, Depp1, Rgcc, Slc2a8, Fga, Prcd, Cd40lg, Ephx2, Pla1a, Pilrb1, Serpina3m, Adam8, Scgb3a1,
Olfm4, D5Ertd422e, Ckap4, Hspa12b, AU040972, Gsg1, Il1r2, Zfp69, C130026L21Rik, Ch25h, Klf15, F13a1, Coxfa4l3, Mrgpra2a, Nppa, Lrp5, Egr1, Fkbp5, Otop2, Hspa2, Rnf31, Hhatl, Serpina3k, Sfn, Tatdn2,
Ccl9, Tgm1, Pirb, Klra17, Snx22, Cd177, Slc13a2, Rdh12, Padi4, Man1b1, Gsdme, Timp4, Cdkn1a, Ahsg, Clca1, Oas3, Prtn3, Higd1c, Hk3, Serp2, Scrg1, Lamc3, Serpina3n, Zc3h3, Ms4a8a,
Asprv1, Fcgr4, Slc47a1, Guca2b, P4ha2, Xirp1, Ramp3, Rap1gap, Sema7a, Hspb7, Fmnl2, Ada, P2ry13, Cdh22, Lrg1, Ifitm10, Gsto1, Tmc7, Csdc2, Krt80, Cdc42ep4, 2700079J08Rik, Lcn2, Clec5a, Septin5,
IL1F9, Osm, Ripply3, 5830405M20Rik, Pmaip1, Bpifb1, B4galnt4, Serpine1, Mmp9, Klhl29, C79557, Fos, Wdtc1, Ankrd37, Nfkbil1, Cxcl10, Mink1, Tcf23, Ngp, Mbd1, Akr1c14, Ddit4, Cry1, Syvn1, Asb11,
Akr1c6, LOC100048884, Apol9b, Acat2, Camp, Slfn4, E530011L22Rik, Adam21, 4930517E11Rik, Slc7a3, Milr1, Itgb2l, Csf2rb, Ucp2, Zfp94, Adipoq, BC048546, Gm7536, Ncf1, Col2a1, Plin4, Dmkn, Fosb, Cytl1, Cyp2e1,
3930401B19Rik, BC100530, Stfa3, Pdk4, Serpina1c, Alx4, Ly6c1, Casq2, 2310007J06Rik, Ifna9, Muc5b, Hpx, Ltb4r1, Sspo, Apoa2, Zfp36, Ccl12, Ccno, Mief2, Ifitm1, Hsph1, Ap5b1, S100a8, Azgp1, Retnla,
Gm15270, Ceacam10, Slc37a2, Cxcl1, Lpl, 1700016A09Rik, Cxcl2, 9030619P08Rik, Fgb, 4930566D17Rik, Map3k6, AI413759, Alox5ap, Cfp, LOC100504128, LOC100503186, Cyp26b1, Agt, Timp1, Wfdc15a, Rbfox3, Slc6a2, Tshz3, Ttc39c, Fam110d,
Meis3, Ahsa2, Gm3150, Myrip, Klrg2, Orm1, Fst, Cxcl17, Hspa1b, Fam107a, Cox6a2, Acot1, Alpl, Trpv4, Ltf, Anxa11, Alb, Sult1a1, Sva, Stfa2l1, Ttr, Lox, Cfd, Adpgk, Cma2,
Maz, Lrrc69, Msc, Wfdc21, Hspb1, Cnmd, Serpina3g, Mcf2l, Wnt1, Maff, Gpr84, Mup2, GM9817, Trim46, Pram1, Doc2b, St8sia5, Pglyrp1, S100a9, Nkx2-5, Gjb5, Acsf2, Gdf15, Ifitm6, Mt2,
Rasd1, Tmem89, Cyp2a5, D18ERTD232E, Spink5, Tinagl1, Pmvk, Treml6, Aldh1b1, Gm10309, Ccr1, Mlip, 2700089I24Rik, Npr3, Tent5b, Gm2606, Dusp23, Bpifa1, Kcnk1, Saa3, Wfdc3, Krt15, D730002M21Rik, Ppp1r21, Socs3,
Me3, Trem3, Gm10293, Guca2a, Trarg1, Anpep, Reep6, Fpr2, Mt1, H4c8, C130046K22Rik, Prss40, 2010002M09Rik, Mup7, Dmpk, Apoa1, Arg1, Mpp2, Slc5a2, Gal, Mocs1, Zfp691, Ncf4, Furin, Ifit1,
Ggt1, Mmp8

Down-regulated or lower (298):
1110004F10Rik, 2410002F23Rik, 2610507I01Rik, 2900001G08Rik, 3110001I22RIK, 5031426D15Rik, Grp, 9330112F22Rik, 9630010G10Rik, 9930031P18Rik, A130010C12Rik, A130071D04Rik, A930013F10Rik, Aass, Abca1, Abcg3, Abi3bp, Acta1, Actn3, Adamts1, Adcy8, Adgre4, AI503301, AI504432, AI956758,
Alox15, Alyref2, Amz1, Aplnr, Ar, Arhgap20, Armcx6, Asf1b, Asgr1, Bnc1, Aspn, Atp2a1, AU020206, B830007D08Rik, B930025B16Rik, Bank1, Bcl11b, Birc5, C130075A20Rik, C1qtnf2, C1qtnf3, C1s1, C230007H23Rik, Capn3, Casq1,
Cass4, Ccdc117, Ccdc25, Ccl5, Ccne2, Ccr7, Cd2, Cd200r4, Cd3d, Cd3g, Cd69, Cd8b1, Cdh11, Ces2b, Chgb, Chp2, Cirbp, Clec3b, Clec7a, Clk1, Clk4, Cnr2, Col4a5, Col6a3, Colgalt2,
Cpxm1, Csf3r, Cst12, Cthrc1, Cxcr4, Cyp2j9, D130051D11Rik, D13Ertd150e, D15Ertd30e, D430019H16Rik, D530037H12Rik, Decr2, Dennd2c, Diaph3, Dnah12, Dusp26, Ect2, Ednrb, Efna1, Emcn, Enpp5, F5, Fam167b, Fbln1, Fcmr,
Fcna, Fgl2, Fibcd1, Flrt3, Flt3l, Fus, Gap43, Gatm, Gdnf, Gkn3, Gm10700, Gm20199, Gp5, Gpc3, Gpr18, Gpsm2, Gtpbp10, Guca1a, Gzma, Gzmb, H2-DMb2, H2-Ob, H2-Q10, H2ac23, Havcr2,
Hlx, Hmcn1, Hmgb3, Hoxb8, Ido1, Ift56, Igfbp3, Iglc2, Iglc3, Il1b, Inka1, Irag2, Irs1, Isoc1, Itga8, Itgax, Itgb6, Kcne4, Kdr, Kif20a, Kif26b, Klra3, Klra8, Klrd1, Klre1,
Lama4, Lmo2, LOC100504348, LOC106740, LOC381765, LOC553096, LOC665506, Lrrn4, Lrp12, Luc7l3, Ly6d, Mamdc2, Map2k6, Matn4, Mex3b, Mir100hg, Mir1199, Mir17hg, Misp3, Mki67, Mlh3, Mmp2, Mr1, Ms4a1, Mtbp,
Myct1, Myh1, Myh2, Myl1, Mylpf, Myot, Naalad2, Nap1l2, Nap1l5, Nckap5, Ndnf, Nefl, Nefm, Negr1, Nemp2, Nfkbid, Nit2, Nkg7, Nptx1, Nr4a1, Nrarp, Nrep, Nxpe4, Ogn, Olfml1,
Orc6, Otud4, P2ry10, P2ry12, Pamr1, Pbk, Pcdh18, Pcp4l1, Pdxp, Phex, Pkia, Platr22, Plp1, Plscr2, Plxnd1, Polr2d, Postn, Mbp, Prss35, Ptgs2, Ptk7, Ptpro, Pura, Pvalb, Rasgrp3,
Rbak, Rbm3, Resp18, Rfc3, Rfx7, Rnd3, Rsrp1, Rtn1, Scd2, Scg2, Scn3b, Scn7a, Scube2, Sema3a, Serpinb2, Sertad4, Sfrp2, Siah2, Siglech, Slamf9, Slc22a3, Slc25a31, Slc26a4, Slc38a5, Slc7a10,
Slurp1, Smim48, Smpdl3b, Snap25, Snord89, Sox11, Sp3, Srgap1, Srpx2, Srsf5, Sst, Steep1, Sybu, Taf1b, Taf5, Tbx21, Tcf21, Tcra, Tekt5, Tgds, Tgfb2, Thbs3, Tk1, Tlcd5, Tm4sf1,
Tmem132c, Tmem35a, Tnfsf10, Tnnc2, Tnni2, Tnnt3, Tnxb, Trav9d-3, Treml4, Tril, Tubb1, Vcl, Wnt2, Xlr3b, Xlr4c, Yy2, Zcchc10, Zdhhc1, Zfp160, Zfp280c, Zfp58, Zfp954, Zmym4

Set: SODIUM ARSENITE 443495 mouse GSE11056 sample 3355
Study: GSE11056
